Organism: Homo sapiens
Source: Enrichr library LINCS L1000 Chem Pert
Set type: genes differentially expressed after treatment with a drug or compound
Resource: https://clue.io/

Up-regulated or higher (114):
- ABCA1 (ATP binding cassette subfamily A member 1)
- ADAM11 (ADAM metallopeptidase domain 11)
- ADAMTS7 (ADAM metallopeptidase with thrombospondin type 1 motif 7)
- ADAMTS8 (ADAM metallopeptidase with thrombospondin type 1 motif 8)
- ADAR (adenosine deaminase RNA specific)
- ADCY2 (adenylate cyclase 2)
- ADCYAP1 (adenylate cyclase activating polypeptide 1)
- ADH5 (alcohol dehydrogenase 5 (class III), chi polypeptide)
- ADRA2A (adrenoceptor alpha 2A)
- AKT1 (AKT serine/threonine kinase 1)
- AMZ2 (archaelysin family metallopeptidase 2)
- ANKRD12 (ankyrin repeat domain 12)
- APOE (apolipoprotein E)
- ARHGAP12 (Rho GTPase activating protein 12)
- ARHGEF16 (Rho guanine nucleotide exchange factor 16)
- ARHGEF3 (Rho guanine nucleotide exchange factor 3)
- ARID4B (AT-rich interaction domain 4B)
- ARID5B (AT-rich interaction domain 5B)
- ARL2BP (ARF like GTPase 2 binding protein)
- ASIC2 (acid sensing ion channel subunit 2)
- ASMT (acetylserotonin O-methyltransferase)
- ATP8A1 (ATPase phospholipid transporting 8A1)
- ATXN10 (ataxin 10)
- B9D2 (B9 domain containing 2)
- BAG4 (BAG cochaperone 4)
- BAIAP2 (BAR/IMD domain containing adaptor protein 2)
- BLCAP (BLCAP apoptosis inducing factor)
- C11orf71 (chromosome 11 open reading frame 71)
- CALD1 (caldesmon 1)
- CALU (calumenin)
- CAPN1 (calpain 1)
- CAPN10 (calpain 10)
- CASP6 (caspase 6)
- CCKAR (cholecystokinin A receptor)
- CCL11 (C-C motif chemokine ligand 11)
- CCL5 (C-C motif chemokine ligand 5)
- CCNA2 (cyclin A2)
- CD81 (CD81 molecule)
- CDC25B (cell division cycle 25B)
- CDC45 (cell division cycle 45)
- CDHR1 (cadherin related family member 1)
- CDKN2D (cyclin dependent kinase inhibitor 2D)
- CEP72 (centrosomal protein 72)
- CFH (complement factor H)
- CHMP1B (charged multivesicular body protein 1B)
- CHRDL1 (chordin like 1)
- CHRNA4 (cholinergic receptor nicotinic alpha 4 subunit)
- CLN3 (CLN3 lysosomal/endosomal transmembrane protein, battenin)
- COPZ2 (coat protein complex I subunit zeta 2)
- CRBN (cereblon)
- DLGAP4 (DLG associated protein 4)
- DNAH6 (dynein axonemal heavy chain 6)
- DPF2 (double PHD fingers 2)
- DPM2 (dolichyl-phosphate mannosyltransferase subunit 2, regulatory)
- DPYSL4 (dihydropyrimidinase like 4)
- DTL (denticleless E3 ubiquitin protein ligase adapter)
- EDA2R (ectodysplasin A2 receptor)
- EGOT (eosinophil granule ontogeny transcript)
- EHMT1 (euchromatic histone lysine methyltransferase 1)
- EP300 (EP300 lysine acetyltransferase)
- ERLIN1 (ER lipid raft associated 1)
- ETAA1 (ETAA1 activator of ATR kinase)
- ETV2 (ETS variant transcription factor 2)
- EXOG (exo/endonuclease G)
- FKBP1A (FKBP prolyl isomerase 1A)
- FN1 (fibronectin 1)
- FOXG1 (forkhead box G1)
- FRS2 (fibroblast growth factor receptor substrate 2)
- GGCX (gamma-glutamyl carboxylase)
- GUF1 (GTP binding elongation factor GUF1)
- HACD3 (3-hydroxyacyl-CoA dehydratase 3)
- HCCS (holocytochrome c synthase)
- HEATR1 (HEAT repeat containing 1)
- HLF (HLF transcription factor, PAR bZIP family member)
- HNRNPA3 (heterogeneous nuclear ribonucleoprotein A3)
- IL6ST (interleukin 6 cytokine family signal transducer)
- IQGAP1 (IQ motif containing GTPase activating protein 1)
- ITGBL1 (integrin subunit beta like 1)
- ITPR1 (inositol 1,4,5-trisphosphate receptor type 1)
- JUN (Jun proto-oncogene, AP-1 transcription factor subunit)
- KAZN (kazrin, periplakin interacting protein)
- KCNJ5 (potassium inwardly rectifying channel subfamily J member 5)
- KLF9 (KLF transcription factor 9)
- LAMB4 (laminin subunit beta 4)
- LHCGR (luteinizing hormone/choriogonadotropin receptor)
- LILRB3 (leukocyte immunoglobulin like receptor B3)
- LIMK1 (LIM domain kinase 1)
- MAPKBP1 (mitogen-activated protein kinase binding protein 1)
- MPC2 (mitochondrial pyruvate carrier 2)
- NOTCH1 (notch receptor 1)
- OLFML2B (olfactomedin like 2B)
- PDE4DIP (phosphodiesterase 4D interacting protein)
- PIGB (phosphatidylinositol glycan anchor biosynthesis class B)
- PKP3 (plakophilin 3)
- PPIL2 (peptidylprolyl isomerase like 2)
- PRCP (prolylcarboxypeptidase)
- PTK2B (protein tyrosine kinase 2 beta)
- PTPN22 (protein tyrosine phosphatase non-receptor type 22)
- RENBP (renin binding protein)
- SKIC2 (SKI2 subunit of superkiller complex)
- SMC1A (structural maintenance of chromosomes 1A)
- SORBS3 (sorbin and SH3 domain containing 3)
- SOX11 (SRY-box transcription factor 11)
- SPACA9 (sperm acrosome associated 9)
- SPAG7 (sperm associated antigen 7)
- ST8SIA3 (ST8 alpha-N-acetyl-neuraminide alpha-2,8-sialyltransferase 3)
- SYNGR3 (synaptogyrin 3)
- TCF12 (transcription factor 12)
- TMEM97 (transmembrane protein 97)
- TOR1AIP1 (torsin 1A interacting protein 1)
- TP53 (tumor protein p53)
- TPI1 (triosephosphate isomerase 1)
- YIPF1 (Yip1 domain family member 1)
- ZNF132 (zinc finger protein 132)

Down-regulated or lower (93):
- ABHD6 (abhydrolase domain containing 6, acylglycerol lipase)
- ACOX1 (acyl-CoA oxidase 1)
- ACSL3 (acyl-CoA synthetase long chain family member 3)
- ADAMTS8 (ADAM metallopeptidase with thrombospondin type 1 motif 8)
- ADSL (adenylosuccinate lyase)
- AGK (acylglycerol kinase)
- AMD1 (adenosylmethionine decarboxylase 1)
- AMH (anti-Mullerian hormone)
- ANKRD36BP2 (ankyrin repeat domain 36B pseudogene 2)
- ANXA2P3 (annexin A2 pseudogene 3)
- AOX1 (aldehyde oxidase 1)
- APC2 (APC regulator of Wnt signaling pathway 2)
- ARFIP1 (ARF interacting protein 1)
- ATP7A (ATPase copper transporting alpha)
- ATP8B4 (ATPase phospholipid transporting 8B4 (putative))
- ATXN1 (ataxin 1)
- BAD (BCL2 associated agonist of cell death)
- C19orf53 (chromosome 19 open reading frame 53)
- C2CD2 (C2 calcium dependent domain containing 2)
- CABIN1 (calcineurin binding protein 1)
- CAPNS1 (calpain small subunit 1)
- CBLB (Cbl proto-oncogene B)
- CCNC (cyclin C)
- CD14 (CD14 molecule)
- CDC25A (cell division cycle 25A)
- CES3 (carboxylesterase 3)
- CETN3 (centrin 3)
- CHD9 (chromodomain helicase DNA binding protein 9)
- CLCN7 (Cl-/H+ antiporter 7)
- CNOT4 (CCR4-NOT transcription complex subunit 4)
- COPB2 (coat protein complex I subunit beta 2)
- CPNE3 (copine 3)
- CRYBB1 (crystallin beta B1)
- CTTN (cortactin)
- CYP1A1 (cytochrome P450 family 1 subfamily A member 1)
- DCAF6 (DDB1 and CUL4 associated factor 6)
- DICER1 (dicer 1, ribonuclease III)
- DKC1 (dyskerin pseudouridine synthase 1)
- DNAJB5 (DnaJ heat shock protein family (Hsp40) member B5)
- DSP (desmoplakin)
- DUSP3 (dual specificity phosphatase 3)
- EML3 (EMAP like 3)
- ERBB2 (erb-b2 receptor tyrosine kinase 2)
- FBXO11 (F-box protein 11)
- FHL1 (four and a half LIM domains 1)
- FZD9 (frizzled class receptor 9)
- GATA3 (GATA binding protein 3)
- GRK3 (G protein-coupled receptor kinase 3)
- GUCY1A2 (guanylate cyclase 1 soluble subunit alpha 2)
- HLA-DRA (major histocompatibility complex, class II, DR alpha)
- HMBS (hydroxymethylbilane synthase)
- HNRNPL (heterogeneous nuclear ribonucleoprotein L)
- HPGDS (hematopoietic prostaglandin D synthase)
- IGF2R (insulin like growth factor 2 receptor)
- IGSF3 (immunoglobulin superfamily member 3)
- KYAT3 (kynurenine aminotransferase 3)
- LINC01565 (long independently transcribed non-coding RNA 1565)
- LSR (lipolysis stimulated lipoprotein receptor)
- MARF1 (meiosis regulator and mRNA stability factor 1)
- ME2 (malic enzyme 2)
- MYL9 (myosin light chain 9)
- NGRN (neugrin, neurite outgrowth associated)
- NUS1P3 (NUS1 pseudogene 3)
- OPLAH (5-oxoprolinase, ATP-hydrolysing)
- OXCT1 (3-oxoacid CoA-transferase 1)
- PRKACA (protein kinase cAMP-activated catalytic subunit alpha)
- PSMG1 (proteasome assembly chaperone 1)
- PTK2 (protein tyrosine kinase 2)
- RECK (reversion inducing cysteine rich protein with kazal motifs)
- RMDN3 (regulator of microtubule dynamics 3)
- SLC25A46 (solute carrier family 25 member 46)
- SMNDC1 (survival motor neuron domain containing 1)
- TEDC2 (tubulin epsilon and delta complex 2)
- TIMM17B (translocase of inner mitochondrial membrane 17B)
- TMEM242 (transmembrane protein 242)
- TPD52L2 (TPD52 like 2)
- TSLIG2 (tRNA splicing ligase complex subunit 2)
- YRDC (yrdC N6-threonylcarbamoyltransferase domain containing)
- ZMYM2 (zinc finger MYM-type containing 2)
- ZNF783 (zinc finger protein 783)
- ZNF79 (zinc finger protein 79)
- ZNF821 (zinc finger protein 821)
- ZNF83 (zinc finger protein 83)
- ZNF862 (zinc finger protein 862)
- ZNF91 (zinc finger protein 91)
- ZNHIT2 (zinc finger HIT-type containing 2)
- ZNHIT3 (zinc finger HIT-type containing 3)
- ZNHIT6 (zinc finger HIT-type containing 6)
- ZSCAN12 (zinc finger and SCAN domain containing 12)
- ZSCAN16 (zinc finger and SCAN domain containing 16)
- ZSCAN18 (zinc finger and SCAN domain containing 18)
- ZSCAN2 (zinc finger and SCAN domain containing 2)
- ZYX (zyxin)

Gene set: CPC013 VCAP 24H-s1057-10.0
